Gene list: CPC012 A375 6H-spb02137-10.0
Species: Homo sapiens
Database: Enrichr library LINCS L1000 Chem Pert
Set type: genes differentially expressed after treatment with a drug or compound
Resource: https://clue.io/

Up-regulated or higher (40):
JUN CTF1 NR0B1 ASRGL1 MAIP1 PTK2B HSD17B11 STXBP2 HBS1L C11orf71 C2CD5 UBE2C GHR PPFIBP1 ADH5 HTR3A MNAT1 ATP2C1 SLC25A13 GRN EPOR ENDOU BIRC2 ERLIN1 DYNC2LI1
SMNDC1 GRID2 CYP2W1 COL8A2 DYRK1B CDHR1 ADCY2 SNCA CROCC NR0B2 CDC42EP1 CEP76 CDH3 HEY1 C5

Down-regulated or lower (15):
KLHL21, FAM131B, IGHM, DHRS2, ZNF586, FOSL1, GAS2, CTNNA1, CUL4B, APPBP2, CLDN7, MELK, HSPH1, AMDHD2, PTPRJ
